# Sst KO mouse GSE56520 sample 2423

Organism: Mus musculus
Source: Enrichr library Gene Perturbations from GEO
Set type: genes differentially expressed after knockdown, knockout, mutation or overexpression of the named gene
Resource: http://www.ncbi.nlm.nih.gov/geo/

Up-regulated or higher (354):
2010003K11Rik 2010109K09Rik 2900046L07Rik 4930529C04Rik 4931408D14Rik 9030619P08Rik 9530086O07Rik Abca3 Abcb1a Abcc4 Abcd2 Abracl Acad9 Acnat2 Acot1 Acot2 Acot3 Acot4 Acy3 Ada Adgre1 Agtr1a AI132709 Aif1 Akr1b7
Akr1c20 Aldh1b1 Aldh3a2 Anp32a Apcs Apoa4 Aqp8 Ar Arrdc4 Atf5 Atp2b2 Atp6v0d2 AU015263 B230114P17Rik Bach2 Bank1 BC023105 BC089597 Bche Bco1 Bdh1 Bhlhb9 Bmper Btla C1qa
C1qb C1qc Ca2 Calhm6 Camk1d Cbr1 Cbs Ccl5 Ccnd1 Cd14 Cd24a Cd274 Cd48 Cd52 Cd68 Cd74 Cd83 Cda Celsr1 Ces1g Chic1 Chil4 Cirbp Clec4a3 Clec7a
Cnst Copz2 Coq8a Coro1a Coxfa4l3 Crls1 Crybg2 Csprs Csrp3 Ctla2b Ctsc Ctss Cux2 Cxcl10 Cxcl11 Cxcl13 Cxcl9 Cyba Cyp17a1 Cyp26b1 Cyp2a5 Cyp2b10 Cyp2b13 Cyp2b9 Cyp2c38
Cyp2c39 Cyp2c68 Cyp2g1 Cyp3a16 Cyp3a41b Cyp3a44 Cyp4a10 Cyp4a14 D12Ertd123e D130043K22Rik D3Ertd711e Dct Defb1 Det1 Dhrs3 Dleu2 Dmbt1 Dnajc12 Dntt Dock7 Ear12 Echdc3 Eci3 Ehhadh Lbp Eid1
Enpp1 Esr1 F630007L15Rik Fabp7 Fam13a Fam241b Fam89a Fas Fcer1g Fcgr3 Fcgr4 Fgl1 Flvcr2 Fmo1 Fmo2 Fmo3 Fmo4 Fnip2 Folr2 Fpr2 G0s2 Gas1 Gas6 Gbp10 Gbp2
Gbp2b Gbp3 Gbp6 Gbp7 Gbp8 Gem Gimap8 Gldc Gm11266 Gm8615 Gngt2 Gnpda1 Golt1a Gpat3 Grpel2 Gstm2 Gstt3 Gypc Gzmb H2-Aa H2-Ab1 H2-Eb1 H3c14 H3c15 Hamp2
Hao2 Hck Hectd2os Hexb Hgfac Hmgcs1 Hsdl2 Hycc1 Id1 Id4 Ier3 Ifi209 Ifi27l2a Ifi44 Ifit1 Ifit2 Ifit3 Igfals Igkv6-23 Iglc2 Igsf6 Igtp Il15 Il18bp Il2rg
Il7 Ildr2 Irgm2 Irs1 Isg15 Itga6 Itgb2 Kctd12 Klhl13 Kyat3 Lcn2 Leap2 Lgals1 Lgals3 Lhpp LOC100038947 Lratd2 Ltb Ly6a Ly6c1 Ly6d Ly86 Lyz2 Mbl2 Meiob
Mfsd2a Mgst3 Mir1931 Miso1 Mmd2 Mmp19 Mpzl1 Ms4a6c Mt1 Mt2 Mustn1 Mvd Naip2 Nbdy Ncf4 Ncmap Nipal1 Nqo1 Ear2 Nt5e Oasl2 Olfm4 Orm2 Orm3 Paqr9
Pcp4l1 Pctp Pilra Pilrb1 Pkhd1 Plac8 Plgrkt Plpp5 Plscr2 Pmm1 Pnp2 Pou2af2 Ppargc1a Ppfibp2 Prelid2 Prlr Prom1 Pter Qpct Rab30 Rad51b Rarb Rasa3 Rcan2 Rdh9
Rfx4 Rfx5 Rgs2 Rnf152 Rsad2 Rsph4a Rtn4 Rxrg S100a8 S100a9 Saa2 Sall1 Samd9l Sbk1 Cd36 Sema4a Serpina3g Serpina3m Serpina6 Serpinb1a Setd4 Sgk1 Sgk2 Sh2d4a Sigirr
Slc15a3 Slc16a5 Slc16a7 Slc17a1 Slc22a26 Slc22a27 Slc22a29 Slc2a9 Slc4a4 Slco1a4 Smad6 Smco4 Smoc1 Spns2 Srgap3 St3gal6 Sult1c2 Sult1e1 Sult2a2 Sult3a1 Sybu Tafa2 Tceal1 Tceal8 Tcn2
Tenm3 Tent5a Tgtp1 Timd4 Tjp3 Tm6sf2 Tmem53 Tmem98 Tpm2 Treml4 Trim12c Trim24 Trim30a Trim80 Tubb2a Tyrobp Ugt2b37 Usp18 Vldlr Vnn1 Vnn3 Vsig4 Wsb1 Zbp1 Zc3h12d
Zfp354b Zfp820 Zup1

Down-regulated or lower (245):
Serpine2 Igfbp2 Gstp1 Gde1 Scd1 Thrsp Olig1 Hspa2 Wnk4 Nudt7 Pdia5 Ugt2b38 Ttc39c Prss8 Zfp9 Socs3 Aldoc Zfp809 Bmyc Gm7334 Enpp3 Gck Rnf217 Lncpint Nrbp2
Nox4 Ablim3 C8b Ugt2b1 Gadd45g Edem3 Larp4 Upp2 Mug1 BC048546 Plcxd2 Mup10 A630072M18Rik Ces2c Abcg2 Slco1a1 Ccdc117 Etfbkmt 5730409N24Rik Cyp2c54 Mbd1 Rps4l Dnajb9 Pdilt Dact1
Zbtb20 C6 Ociad2 Scara5 Ces2b Mup3 Aacs Crygn Serpinb6b Mup2 Map2k6 Olfm3 Cmah Hspa1a Cnmd Tedc2 Zbtb16 Cyp2c55 Clec2h Fmo5 Pim3 Slc35e3 Usp2 Nr0b2 Crybg3
Unc13b Rrn3 Mirlet7d Serpina9 Hsd3b2 Pim1 2200002D01Rik Klhl2 Atg16l2 Phaf1 Tpmt C230037E05RIK Dpy19l3 C8a Hsd3b5 Trim39 Slc25a33 Trip4 Echdc2 Nop58 Kctd15 Igfbp1 Cry1 Rarres1 Erdr1x
Tuft1 Hes6 Fabp5 Omd Trp53inp2 Srd5a1 Cks1b Vasn Lama3 Tsku Arsa Cela1 Snord47 Zfp141 Ficd Alas1 Dusp4 Fmr1nb Hopx Nrep Herpud1 Bcl6 Hsd3b3 Egfr Ces3b
Ogfrl1 Rrp12 Chac1 Keg1 9030419F21Rik Acsl4 Cyp2d9 Col27a1 Serpina12 Tsr1 Hsd3b6 Tmc7 Simc1 Per1 Rrm2 Coq7 Nat8f5 Mcm10 Serpina7 Cyp2d13 Adh6-ps1 Mmp15 Ndufaf4 Eppk1 Bag3
Dancr Tsc22d3 Pfkfb3 Phlda2 Pms1 Gys2 Xlr3b Onecut1 Pnpla7 Coq10b Ppp1r3b Hspb1 Cebpb C730027H18Rik Alas2 LOC548102 B430203I24Rik Cib3 Phf20l1 Timm9 Cyp7b1 Gtpbp4 Hao1 Fbxo33 Dusp1
Plk3 Dpy19l1 Ccp110 Chpt1 Lonrf1 Gm20319 BC024137 Tppp Zfp445 Dmxl2 Mug3-ps Nsd3 Chlsn 2900064B18Rik Ctps1 Cadm4 Myc Lpin1 Arhgef26 Tff3 Mpp4 Gm3579 Cyp4a12a Cbfb Aox3
Pprc1 Foxa1 Serpina3k Gnai1 F2r Tcaim 4930406D14Rik Amd1 Itih5 Prkaa2 Cdh1 Yrdc 2810408I11Rik Fam47e Nolc1 Plekhb1 Pfkfb1 Carmil1 Sds Moxd1 Nop56 Hspa1b Eif2b3 Tmem19 Elovl3
Asns Slc46a3 Sntg2 Slc22a7 Ccnf Olfml1 Susd4 B3galt1 Snhg11 B930025B16Rik Fitm1 GM3601 Nat8 C9 H2ax Zfp36 Serpina4-ps1 Bdh2 Obp2a Srm

Study: GSE56520
